# BRD-K31992949

Organism: Homo sapiens
Source: Harmonizome dataset LINCS L1000 CMAP Chemical Perturbation Consensus Signatures
Set type: small molecule perturbation
Association: gene-small molecule associations by differential expression of gene following small molecule perturbation
Measurement: gene expression by L1000 assay

Increased expression (54):
- TLR4 (toll like receptor 4)
- NLGN4Y (neuroligin 4 Y-linked)
- CBLIF (cobalamin binding intrinsic factor)
- EIF1AY (eukaryotic translation initiation factor 1A Y-linked)
- KDM5D (lysine demethylase 5D)
- TTTY15 (testis expressed transcript, Y-linked 15)
- USP9Y (ubiquitin specific peptidase 9 Y-linked)
- IL10RA (interleukin 10 receptor subunit alpha)
- ATP4B (ATPase H+/K+ transporting subunit beta)
- ATP4A (ATPase H+/K+ transporting subunit alpha)
- DDX3Y (DEAD-box helicase 3 Y-linked)
- TARBP1 (tRNA guanosine 2 -O-methyltransferase TARBP1)
- KLF3 (KLF transcription factor 3)
- SEMA3D (semaphorin 3D)
- CRB1 (crumbs cell polarity complex component 1)
- KCNE2 (potassium voltage-gated channel subfamily E regulatory subunit 2)
- DDO (D-aspartate oxidase)
- BANK1 (B cell scaffold protein with ankyrin repeats 1)
- PRR14 (proline rich 14)
- TLR8 (toll like receptor 8)
- SNRNP27 (small nuclear ribonucleoprotein U4/U6.U5 subunit 27)
- ENO3 (enolase 3)
- OXSR1 (oxidative stress responsive kinase 1)
- IL7R (interleukin 7 receptor)
- RTP4 (receptor transporter protein 4)
- CDYL (chromodomain Y like)
- EXOC2 (exocyst complex component 2)
- MADCAM1 (mucosal vascular addressin cell adhesion molecule 1)
- CLU (clusterin)
- AMPD1 (adenosine monophosphate deaminase 1)
- CASQ1 (calsequestrin 1)
- TGIF1 (TGFB induced factor homeobox 1)
- ADGRB2 (adhesion G protein-coupled receptor B2)
- MYH2 (myosin heavy chain 2)
- PTGER2 (prostaglandin E receptor 2)
- DAP (death associated protein)
- CCL24 (C-C motif chemokine ligand 24)
- IL13RA1 (interleukin 13 receptor subunit alpha 1)
- AMT (aminomethyltransferase)
- CD180 (CD180 molecule)
- MARCHF1 (membrane associated ring-CH-type finger 1)
- IFIT2 (interferon induced protein with tetratricopeptide repeats 2)
- KRT12 (keratin 12)
- ICOS (inducible T cell costimulator)
- CBS (cystathionine beta-synthase)
- ZNF217 (zinc finger protein 217)
- DDX56 (DEAD-box helicase 56)
- PIK3CA (phosphatidylinositol-4,5-bisphosphate 3-kinase catalytic subunit alpha)
- TPD52L2 (TPD52 like 2)
- MCM3AP (minichromosome maintenance complex component 3 associated protein)
- NGRN (neugrin, neurite outgrowth associated)
- RIOK2 (RIO kinase 2)
- LIPF (lipase F, gastric type)
- PEF1 (penta-EF-hand domain containing 1)

Decreased expression (55):
XIC KIF14 FASTKD5 ATP11A MLXIPL TSHZ2 SCD FADS1 CUBN DNA2 PRRG2 DDB1 ATF6 MTCH2 CENPBD2P CHST8 PEPD SLC22A6 PNMA3 INCENP CRK TARS2 CD47 KDM5C GPATCH4
PNMT FDPS YWHAE MYO1B NDUFS2 HAO2 KSR1 MVK HECW1 CTAGE9 TOR1A PRRG4 NOS1AP ASIC2 HOXA5 ABHD2 HIGD1B HMX1 FGF9 GDPD2 POLR1D UGT2B28 MRPL36 UNG GSTA1
ARMC6 MKI67 HSD11B1 SLC35E1 YIF1B
